Organism: Mus musculus (genes given as human orthologs)
Source: Harmonizome dataset GEO Signatures of Differentially Expressed Genes for Gene Perturbations
Set type: gene perturbation
Association: gene-gene associations by differential expression of gene A following perturbation of gene B
Measurement: gene expression by microarray

Increased expression (263):
ACAA1, ACAA2, ACOT13, ACSL4, ACTB, ACTL6B, ACYP1, ADAM9, ADCY2, ADRB1, AIF1, ALAD, ALDH9A1, ALDOA, ANLN, AP3M1, ARL5A, ASNS, ATOH7, ATP6V1C1, ATP6V1G1, B4GALT6, BANP, BDNF, BNIP3,
BRD1, C1QBP, CADPS, CALCRL, CAP1, CAPN7, CAPNS1, CAPRIN2, CD200, CD46, CDCA3, CDH2, CHAF1B, CHEK1, CHUK, CLDN5, CMTM6, COL1A2, COL4A1, COL4A2, COL5A2, CPEB2, CPT1A, CR2, CRYBA1,
CRYGB, CRYGC, CRYGD, CRYGS, CTSZ, CYB5A, DDOST, DDX17, DHX32, DLX2, DMPK, DRC1, DRD3, EEF1A2, EIF1B, EIF2S2, ELAVL4, ELOVL2, ETAA1, ETV4, EXT2, FAM162A, FAM20C, FAM50A, FAM8A1,
FBLN2, FBXL5, FDXR, FGF19, FIGLA, FKBP4, FOLR1, GABRB2, GAMT, GAP43, GLRB, GNAT2, GNB3, GNPAT, GPR83, GRAP2, GRIK1, GSTZ1, H1-10, H1-2, H19, HEMGN, HERC1, HIRA, HNRNPC,
HNRNPL, HR, HS3ST1, HSPA5, ID2, IGF2BP1, INA, INHBB, INO80C, IVD, JOSD2, KCND1, KCTD12, KDM6A, KITLG, KRT6B, LAPTM4B, LCT, LDB3, LFNG, LHCGR, LIG1, LMNB1, LONP1, LTB4R,
MAGEH1, MAP3K12, MAP3K5, MBTD1, MDM2, MEIS2, MEST, MGAT2, MIP, MOCOS, MRFAP1, MRPL24, MRPL27, MRPL45, MRPS15, MRPS31, MSL2, MTIF2, MTMR14, MTMR9, MTNR1A, MYB, NCAPH2, NDRG2, NDUFB2,
NGF, NKAIN1, NPY, NR2F1, NRTN, OPN1SW, ORC6, OXCT1, PACS1, PAPOLA, PARP2, PCBD2, PCBP4, PCID2, PCNA, PDIA3, PDPN, PEPD, PF4, PFDN2, PFKL, PGK1, PHB2, PIGU, PIK3R1,
PNP, POLA1, POLE2, PPID, PRKCE, PRNP, PROX1, PSIP1, PTGES3, PTK2, PTPRZ1, PTTG1, PWP1, RAB11B, RAB11FIP5, RABEPK, RAD17, RAPSN, RARA, RASGRP2, RB1, RCN1, RCVRN, RGL1, RGS2,
RIDA, RIMKLB, RND2, RNF11, ROCK1, RPF2, RPL13A, RPS29, RREB1, RSU1, RUNX1T1, S100A14, SALL3, SDC2, SEMA3C, SEMA4D, SEMA5A, SEPTIN10, SGTA, SH3BGRL2, SKP1, SLBP, SLC10A2, SLC39A1, SNAP91,
SND1, SNRPD3, SNTB2, SOX2, SOX7, SP1, SPARCL1, SPOCK1, SRC, SSB, SSR1, STMN4, SYTL4, TANGO2, TFAP2B, TFAP2C, TIA1, TMCO1, TMEFF1, TNFAIP1, TNFRSF17, TOM1L1, TPI1, TRIM13, TRIM41,
TSPYL4, TTC27, UBE2A, UBE2T, UBQLN2, UBXN8, UNC45A, VSNL1, YWHAQ, ZBTB20, ZFP36L1, ZFP36L2, ZNF146

Decreased expression (213):
GP1BA ERLIN1 GNAI1 WDHD1 SS18 HSD11B2 FSHB PLXND1 OTULINL ANKRD33B HMGCR COQ7 MFNG PYGM ARL6IP1 TTR SPATA13 PSMB7 PLOD3 PKP1 PLEKHH1 MAPRE1 PSPC1 ABHD14A FLCN
ROM1 VMA22 PCGF2 KMT5A ESD ESYT1 CKAP2 PTGER1 AKT2 KRTAP3-3 ZBTB45 GIPC1 CIRBP GINM1 APOF CRABP2 ZNF322 LY86 AP1G1 SERPINE2 PTP4A3 IP6K1 CCT4 MOB2 WDR45
NME6 DYRK1A GHITM SPG21 PHKB UBE2L6 ATOH1 MYH11 TACR2 BSDC1 KANK3 ZDHHC9 TOR1B RAB4A CLCN3 LRP2 CHD8 CDC20 NOS3 FAM107B SLC25A53 CHORDC1 DPF2 GRK6 PKIG
ITGA8 FBXL3 ZC3HC1 AVPR1A NOG HAND1 SUPT5H FKBP9 CFI KDELR3 ARID2 RNF145 MTCH1 ELOVL1 TGDS H1-8 SIRPA PDIA5 CTSS SLC35B1 WDR81 ICOS CD5 THOP1 MEP1B
AMY2A VPS26B FOXC1 NPY2R PEX19 GPX7 PSMC5 CPN1 PIP4K2A GMIP PDE6B CUL4A FGF3 DCTN5 CDX4 FOXO3 PPP2R2B GALNT6 BMX LDLR PECAM1 PRKD1 KERA NDUFS1 DCUN1D2
HDDC2 CD63 TEAD2 DLGAP5 TGFB2 HOXD12 MITF IFIT3 EIF2B5 HDLBP CBL POLR2K PDGFB FOXD1 SAG GFRA1 ALDOC MESD CASP7 ING1 TNNT3 COL9A1 ABCD3 SESN1 UEVLD
UGP2 PER1 ZBTB25 ENPEP ORMDL2 STARD3 DYNLL2 LAT SLC1A5 UNC119 DOCK7 ADRA2B CLTB FABP4 UNC13B NME4 SLC27A3 IL9R MLH1 SNRNP27 CTLA4 MSN LRRC23 XRCC2 FEZF2
WDSUB1 TBC1D22A SEC31A CTPS2 HCN1 CASP4 TBXA2R PDC SYT3 HM13 CBX1 ABCA1 BARX1 ITCH TLCD4 CDON KRT34 SERPINA1 CLIP4 CD6 TEF TMEM37 ABCA4 PAWR GRIN1
PIGX GLRX PSMC2 RNF149 MYL11 DDX3Y STK11 GSTO1 MRPL52 SDC4 VIPR1 WFS1 DAP3

Set: NRL_Deficiency_GDS2936_629_mouse_Retinas - 2 days
Study: GDS2936
Link: http://www.ncbi.nlm.nih.gov/geo/query/acc.cgi?acc=GDS2936
